Organism: Homo sapiens
Source: Harmonizome dataset LINCS L1000 CMAP Signatures of Differentially Expressed Genes for Small Molecules
Set type: small molecule perturbation
Association: gene-small molecule associations by differential expression of gene following small molecule perturbation
Measurement: gene expression by L1000 assay

Increased expression (43):
H1-2 MT1E CDC25A DDB2 BAG3 MICALL1 RUNX3 GAS6 KRT14 LMO3 DDX17 FOSL1 KRT7 ALCAM RPS27L H2BC7 H2BC12 SERPINB2 H2BC5 LEFTY1 H2BC12L GFOD1 SESN1 MXRA7 SOCS2
ADRB2 PIH1D1 ZW10 GALNT3 H2AC6 SLC39A8 MFAP5 KRT17 1060P11.3 RGS2 FDXR FHL2 CDKN1A TRIM22 PEG3 SIDT2 REXO2 PROM1

Decreased expression (28):
- BMP4 (bone morphogenetic protein 4)
- CAPZB (capping actin protein of muscle Z-line subunit beta)
- CD52 (CD52 molecule)
- CFI (complement factor I)
- CHI3L1 (chitinase 3 like 1)
- CLU (clusterin)
- CXCL5 (C-X-C motif chemokine ligand 5)
- DCK (deoxycytidine kinase)
- IDH1 (isocitrate dehydrogenase (NADP(+)) 1)
- LEF1 (lymphoid enhancer binding factor 1)
- LTBP1 (latent transforming growth factor beta binding protein 1)
- MDFIC (MyoD family inhibitor domain containing)
- MLLT11 (MLLT11 transcription factor 7 cofactor)
- NR2F1 (nuclear receptor subfamily 2 group F member 1)
- NREP (neuronal regeneration related protein)
- NRP1 (neuropilin 1)
- PPIC (peptidylprolyl isomerase C)
- PRDX2 (peroxiredoxin 2)
- RAD23B (RAD23 nucleotide excision repair protein B)
- RHOBTB1 (Rho related BTB domain containing 1)
- ROBO1 (roundabout guidance receptor 1)
- S100A9 (S100 calcium binding protein A9)
- SRGN (serglycin)
- STUB1 (STIP1 homology and U-box containing protein 1)
- TMSB15A (thymosin beta 15A)
- TTC3 (tetratricopeptide repeat domain 3)
- YME1L1 (YME1 like 1 ATPase)
- ZNF117 (zinc finger protein 117)

Gene set: BRD-K55187425_ON-01910_A375_24_h_0.04_um
